SBF2-AS1-ASO_G0246273_02-DEGs
Homo sapiens, Enrichr library FANTOM6 lncRNA KD DEGs

Set type: genes differentially expressed after knockdown, knockout, mutation or overexpression of the named gene
Resource: https://fantom.gsc.riken.jp/6/

Up-regulated or higher (250):
ABCA1, ADIRF, ADM2, ADPRHL1, AGAP11, ALDH1L2, ALDH2, ANK1, AOX1, APBB3, APOL3, AQP1, ARL4C, ARTN, ASB9, ASNS, ASPN, ASS1, ATF4, ATP1B1, B4GALNT1, BBC3, BCL2L11, BEST1, BEX4,
BRF2, BTG1, CA5B, CAMKK1, CARD9, CAVIN2, CBS, CCDC68, CCL26, CCN3, CCN4, CD44, CD55, CD68, CD9, CDH24, CDKN1A, CDKN1C, CHAC1, CHCHD10, CKB, CLDN11, CLDN7, CLEC3B, COL7A1,
COL8A2, COQ8A, COX19, CPXM1, CRIP1, CRIP2, CRY2, CST3, CTH, CYBA, CYGB, DBP, DDIT3, DDIT4, DDIT4L, DEDD2, DENND6B, DEPDC7, DNLZ, DYRK1B, DYRK3, E2F7, EIF4EBP1, EIF4EBP3, FAM131A,
FDXR, FIBIN, FJX1, FOXQ1, FZD1, FZD8, GALM, GALNT12, GALNT15, GAPLINC, GARS1, GAS5, GHDC, GJD3, GPR68, HAGHL, HERPUD1, HRCT1, IL17RE, IL31RA, INA, INMT, INMT-MINDY4, ISCU, ISLR,
JAG1, JMY, KCTD12, KRT18, KRT80, LAPTM5, LDAF1, LGALS3BP, LGALS9, LINC00673, LINC00857, LINC01133, LINC01391, LINC01619, LOC101927476, LRATD1, LRIF1, MAFB, MAMDC4, MAPK11, MDK, METRN, METTL23, MICOS10-NBL1, MIR4449,
MIR584, MKNK2, MLKL, MMRN2, MN1, MSX1, MT1E, MTHFD2, MTUS1, MUC12, MXRA5, NABP1, NDRG1, NDUFAB1, NMT2, NOTCH1, NTSR1, NUPR1, ODC1, PCK2, PCLO, PDCD4, PDGFRL, PELI1, PER2,
PGF, PHGDH, PIDD1, PIP5KL1, PKP3, PLAU, PLCD3, PLEKHF1, PLEKHN1, PLK2, POLM, PREX1, PRKCD, PSAT1, PTPRU, PYCARD, PYCR1, RAB20, RAB27B, RAB31, RAB3A, RAET1G, RALGDS, RAPGEF3, RELL2,
RGS10, RHOF, RNF44, RPL13A, RPL17-C18orf32, RPS15A, RRAD, S100A3, SEMA3B, SERPINF1, SESN2, SH3TC1, SHMT2, SLC12A8, SLC14A1, SLC16A14, SLC1A1, SLC2A4RG, SLC3A2, SLC6A9, SLC7A5, SMOX, SNCG, SNHG25, SNHG29,
SNHG7, SNORA13, SNORA26, SNORD104, SNORD12C, SPAAR, SPATA18, ST3GAL5, STEAP3, STMN3, STRA6, STX1A, SUSD2, SYNPO, TBKBP1, TCEA3, TEF, THBD, TIMP4, TLCD2, TLR9, TMEM204, TMEM255B, TNFAIP2, TNFRSF10C,
TNFRSF6B, TOMM20, TOX-DT, TRIB3, TSC22D1, TSC22D3, TSPAN13, TSPAN15, TUBB3, TUBE1, TWF2, TXNRD2, UCHL1, ULK1, UNC5B, VILL, VLDLR, VLDLR-AS1, WWC3, XPOT, YARS1, ZFAS1, ZNF462, ZNF706, ZNF844

Down-regulated or lower (461):
ARB2A, MSMO1, ADGRG6, CPAP, DPYSL3, ADAT1, UBAC2, CREB5, UQCRQ, SPRED3, PTPRD, PSMD1, SENP7, ACTA2, SYNE2, HMGCS1, UBASH3B, TMEM254, UTP20, AFG3L1P, ZNF804A, SLC35A1, R3HDM2, MAPK14, SLC24A3,
TMTC3, ARHGEF11, IGF2R, TBX2-AS1, ABLIM1, TEKT4P2, TMEM116, PCDHGA12, YWHAG, RNLS, DIP2A, CCBE1, STEAP2, SLC9A9, MLLT11, HIP1, BICC1, USP40, MAPKAP1, JPT2, RBM6, SNCAIP, NLGN4Y, MLLT3, PLXNB1,
ZNF318, GTF2IRD1, ARL13B, LINC02802, REPS1, EREG, FUT8, SCGB2B2, FARP1, ACTG1, CXCL8, RASAL2, ADK, MATN2, TFRC, MIS18BP1, F3, KIFAP3, SIPA1L1, FSIP2-AS2, DTL, APOLD1, DNAJC1, ACTB, ARHGAP5,
MAP2, SUFU, MTMR14, ANKRD35, CADPS2, FAM120B, PIP4K2A, SYNJ2BP-COX16, OPTN, BTD, PRKAG2, CUEDC1, NPDC1, RASA1, LOXL1-AS1, MYO5A, LIMCH1, CACNA1A, ATG4C, ARRB2, SSC5D, DYRK4, STAU2, ALG10B, ZNF93,
FBXL4, SNX25, SRF, AP3B1, LOC401312, VPS37C, SCLT1, ZNF133, NTNG1, ZNF346, UAP1, MAGI2, NUDT5, SPAG1, PABPC1L, CDKL1, MAP4, ANKS1A, SPDL1, SLC25A19, ST20-MTHFS, GLYATL2, SLC38A12, CHIC1, PCDHGA9,
STAG1, ITFG1, TNIK, SSX2IP, IFT122, FOXD2-AS1, ARID1B, NTF3, TXNDC16, SIMC1, SIAH1, STK33, MIR99AHG, LINC00517, GIN1, TTTY14, DPYD, CDC42BPA, NAA60, STAG3L1, ABCC5, MARCHF3, SLC25A38, ZNHIT6, RIGI,
GALNT10, EPS15, CDK19, SKAP2, LIPE, PATJ, TRIM16L, PPP2R3A, MIPEP, HLCS, ILRUN, CASTOR3P, NEMF, CXCL1, HAPSTR1, ASCC1, DOCK10, LOC105374811, AAGAB, NAPB, GUK1, ATG13, ZER1, BTBD9, HMGCR,
NCALD, SRR, INTS7, SPCS3, RANBP17, ATL2, NUDT12, LINC01372, PCOTH, GATB, RGMB, ANGPT1, FAR2, MOB1B, ACSF2, FGD1, SAXO6, PTPRG, USP3, CPQ, TRPC3, PUM1, CDK5RAP2, WNT5B, SLC35G2,
PCNT, SUPT3H, IMMP2L, STARD4, MREG, RUFY2, ZRANB3, PLAC9, CHMP6, LYPD6, RPAP2, TYW1, GATAD2A, MED23, VDR, KLF12, DNAJB14, HPS3, ALG10, PITRM1, ENTPD1-AS1, ZBTB7B, MIA2, MSRB3, COPB2-DT,
BIN3, CYB561A3, MIR4435-2HG, TRPC6, PAM, TSNARE1, ARMC1, TMSB15A, ASCC3, AFG1L, HES6, CTNND1, ACTR3, SLC25A21, RANBP3, SEMA6A, SPTBN1, NEMP2, TFG, SCFD1, LMOD1, OSBPL8, CCDC14, GPR107, FAM120C,
IQCH, KCNQ5, CDKN2B-AS1, ZFPM2, RMND5B, INSYN2B, SLC25A35, CLSPN, SNAI3-AS1, MCUB, CYREN, SYNJ2BP, RTCA, PTPN14, AGFG1, ENOX2, DENND1B, CYTOR, NUP205, VPS13C, COMMD10, SYT1, SARDH, JAZF1, AUNIP,
SIL1, SDCCAG8, INTS9, PARVA, AGPAT4, PRH1-TAS2R14, RNF144A, RTTN, BHMT2, MRPL14, RO60, ABL1, SERAC1, RPS6KL1, VAC14, SETD3, COL13A1, CSNK1G3, PARPBP, NBEA, CRY1, TCFL5, PRUNE2, MIR924HG, CDH4,
STX12, UBE3D, DNAJC21, PDS5B, AGO3, CDC16, UBL7-DT, LDB2, G2E3, MIR31HG, TTC13, TTC27, PDE6D, ALMS1, SGCE, ACTG2, TBC1D1, TBXAS1, LINC00968, AAK1, FGGY, PCDHGC3, BMERB1, MTR, TMEM11,
LTBP2, DYM, MISFA, GBP1, PRR11, ARHGAP31, RORA, DIS3L2, HS2ST1, ATOSA, CCDC171, VSIG10, ARHGAP22, NEK1, TRMT44, AMPH, BLVRB, SAMD4A, CHAC2, AGTRAP, GUSBP5, HSPG2, JHY, LINC02018, CAB39L,
PDK1, POLN, POLA1, LPCAT2, PCDH9, TNS3, FRMD5, ERMP1, METTL3, CHPT1, PDE8A, PRR4, LSM6, KLHL13, ITPR2, UBXN2B, ZNF232-AS1, ST20, PRPF6, DAAM1, JMJD1C, IKZF2, PAWR, C2orf76, DYNLT2B,
PCDHGB7, CCDC15, PRTFDC1, MRTFA, PRR5L, EPB41L5, TNC, CD274, TDRD3, SH3RF1, CNN1, PITPNC1, SCOC-AS1, CENPK, IFTAP, ZC3H18, LARGE1, HMGA2, ZSCAN5A, TEAD1, DAB1, GLIPR1, OSMR, SLC25A43, LCORL,
NUAK2, SUGT1P3, CDIN1, TM2D3, DOCK7, MBNL1, ANO4, IRAG1, CMAHP, BMPR2, TMEM51, BMPER, DVL2, NRDE2, GPR176, LRP12, KALRN, BMP2K, MAP3K11, ZDHHC21, LRRK2, ZYX, SERGEF, MVD, ATP5PO,
UNC50, DST, PDE1C, EVA1A, NLGN1, SBF2-AS1, TBX5, CFAP69, LSAMP, SMG6, ZNF76, BDH2, LAMA2, NCOA1, DRC9, LINC01278, EXOC6, GMDS, NAF1, KIAA0586, SPOCD1, LRBA, RFT1, FBXL17, CEP85L,
TMLHE, GBE1, WWOX, APLF, USP12, SLC44A1, DOK5, RAD51B, RNFT2, IGF2BP2, ROBO1
